# MGS1113 Murine C2C12 myoblast tetracycline induced integrin alpha 7 v control GSE8312

Organism: Mus musculus
Source: Enrichr library SysMyo Muscle Gene Sets
Set type: genes differentially expressed in disease samples or models against controls
Resource: http://sys-myo.rhcloud.com/

Up-regulated or higher (220):
Mex3d, Zkscan17, Ide, Lonp1, Dock9, Hk2, Manea, Ampd3, Mapk12, Pdk1, Actg2, Agl, Pdlim5, Cyb5r1, Mlkl, Selenow, Slc1a4, Fbxl4, Cav1, Aebp1, Adam9, Knl1, Aga, Rin1, Snhg6,
Klhl24, Pkp1, Adamtsl3, Pdzrn3, Gdf15, Pla2g4a, Nampt, Phf10, Fgf7, Hapstr1, Sh3bgrl, Atf5, Sanbr, Arrdc3, Lpp, Tbc1d10b, Ipo4, Stbd1, Aldh1l2, Taok3, Evi5, Nfil3, Hspa9, Chac1, Vegfa,
Acap2, B230219D22Rik, Rnf128, Nid1, Ero1a, Sars1, Dynlt2b, Ptpn9, Rbm47, Taf15, Usp33, Cacna2d1, Fstl1, Ankrd49, Neo1, Aldh18a1, Sgms2, Dcaf10, Mycbp2, Zfp62, Glce, Sema5a, Acsl4, Ddit3, Dlg5,
Lima1, Ddit4, Sash1, Cdc50a, Tmx3, Tjp1, Nadk2, Tmod3, Smc5, Optn, Atr, Lamp1, Gprc5b, Cwc27, Hspb6, R3hdm2, Kctd15, Abi2, Washc5, Cth, Mtpap, Copb2, Cat, Cryab, Gadd45a,
Slc3a2, Fyn, Zfand4, Scarb2, Capg, Retreg1, Ube2e2, Cpe, Gtf3c3, Igbp1, Nupr1, Osbpl9, Hexb, Nqo1, Lims1, Zfp639, Map4k5, Serpinb9b, Armcx1, Cd109, Lars1, Sesn2, Nbeal1, Asns, Derl1,
Gns, Anxa4, Hps3, Efr3a, Fbxl5, Zscan26, Prkar2b, Eprs1, Gpt2, Thbd, Slc2a1, Togaram1, Dync1i2, Iars2, Lrp4, F3, Steap2, Atf1, Oxr1, Rp2, Dst, Slc7a5, Heca, Erbin, Washc2,
Cep290, Pkn2, Kif21a, Tmeff1, Rpl23, Tgfb1i1, GM16586, Rgs19, Rsrc1, Ep300, Lamp2, Gsn, Xpot, Usp25, Spopl, Sos2, Arhgef2, Igf2bp2, Chchd10, Stag2, Pck2, Lsm14a, Cdc25b, Cers6, Slc4a7,
Rell1, Adm2, Myo5a, Ik, Tmem47, Atp6ap2, Oxct1, Gpr137b, Cpox, Iars1, Zfp180, Ldlrad3, Rock2, Mbtps2, Dnajb14, Ndrg1, Nln, Osbpl8, Nr1d2, Vezf1, Lrrc75a, Mthfd2, Trib3, Sacm1l, Snx2,
Ranbp9, Mus81, Tnfaip2, Cst6, Nfe2l1, Spag7, Gars1, Hacd1, Bhlhe40, 2310061I04Rik, Snai2, Dpy19l4, Rnf115, Smc4, Rock1, Fnip1, LHFP, Ikbkg, Lrpprc, Itga6

Study: GSE8312
